Organism: Homo sapiens
Source: Enrichr library Sciplex Drug Perturbation Signatures 2025
Set type: genes differentially expressed after treatment with a drug or compound
Resource: https://jaspar.elixir.no/

Up-regulated or higher (499):
SMG7, PKN1, THOC2, TENT2, ANO10, RNF10, ELL, RHAG, FBXO42, TMEM209, ACVR1, ALDOC, DLG1, NMT1, QTMAN, RHOBTB3, CHSY1, CPQ, ATP6V1D, FBXO34, GANAB, SDCCAG8, AHCTF1, PAAF1, UCHL5,
HEXA, XPO6, PPIE, HBE1, ASPH, ELF2, ABHD3, ADGRE5, BBS7, ARHGEF12, PTBP1, FASN, CHFR, ANKRD28, KIF3B, HMGCS1, TEX2, YTHDC1, MYO1D, EZR, BZW2, TAFA2, ELF4, CCND3, NIBAN1,
STXBP5, ZNF611, SLC25A17, VSIR, GMDS, CSNK1A1, ATF7IP, RBM15, VPS52, ERO1A, UBXN7, FBXL13, WAC, CAPZB, TUBGCP5, FANCI, RUNX1, HERC1, CEBPZ, FCHSD2, HSP90AA1, ANK3, LARP1B, VPS26C, POLE,
HLCS, LCMT1, TNIK, UBTF, CELF2, CENPF, HSPA9, PITRM1, PRRC2A, NFAT5, DHX36, PRIMPOL, USP15, EIF2AK4, TNKS2, WASF2, TSC22D2, HEPH, IDE, LRP8, HMGB1, SSR3, SPAG9, TFPI, ADAM17,
LGR4, NSRP1, PALB2, KPNA1, CDK13, CLEC16A, ANO6, HSPA4, ADGRV1, LSM8, ARHGAP6, MORC3, ICE1, RERE, CMIP, NHSL3, MACC1, PKIB, PDS5A, SMURF2, KAT6A, SLCO2B1, NCOA1, TMOD1, UBR3,
SRPK2, NEMF, MYO16, POLR2A, TRIP11, LCORL, TBC1D22A, STX8, DGCR8, SMARCD2, DGUOK, RPL4, ENOSF1, SMARCC2, ALG3, PPM1E, ATXN7, KCNK1, PEX14, GLG1, DGKD, XKR3, NSD2, SPTBN1, PRRC2C,
IARS1, RPL5, RPAP3, NSMCE2, DESI2, USP39, KRT8, SFMBT2, MCCC1, PPP1R8, GLO1, ECE1, APOLD1, PPP2R2A, MAPKAP1, EIF3D, COX6A1, HDAC8, TNRC18, SCLT1, MPHOSPH9, ZNF367, DPP8, MTPN, AFG2A,
ITFG1, CDC25C, KAZN, ILRUN, TBL1X, NBAS, DDX56, ARID4B, BRIP1, ZC3H6, ELP2, SPRED2, ANP32B, PIGL, UBXN4, MBNL1, CLCC1, EVI5, ZNF804B, N4BP2, RICTOR, OLA1, RNF217, ARHGAP5, NPLOC4,
YEATS2, UNC13D, YARS1, SF3A3, ARFGEF2, RPS21, PLOD1, MKI67, SH2B3, WDR45B, IKZF1, ATG13, SPPL2A, HIPK2, CHD8, RBMX, EI24, KIAA0513, SLC30A5, PGK1, ZNF236, SLC2A13, PPP1R12B, TRIM24, BRD4,
NCOA3, PUM1, INTS6, CDC45, AAK1, ILF3, DNAJC1, ARRDC3, ACTN4, TNPO3, MAP3K5, RPL21, SLX4IP, SGMS1, SORCS1, HECTD4, TTC17, SH3BGRL, IREB2, PSMD4, RLF, SREBF2, CENPK, NRXN3, MLLT10,
TRPS1, ZMYM4, SLF2, SETD5, NOD1, BLTP3A, HBA2, AFF1, NLRP1, MAPK8, RAB27A, RSL1D1, CASP8AP2, SMYD3, PHF21A, KPNA6, COX7A2, KMT2C, SH3GL1, MDC1, WDR26, SFPQ, MED15, CRK, VAPA,
ITGB1, PRDM2, RPAP2, MATR3, WAPL, TMEM260, PARD3B, VCP, KDM4C, ARHGAP4, NUP98, PHYKPL, CAPN2, CDK4, STAMBP, MARF1, SLC7A11, NUDT19, SSH1, TSLIG1, FBXO11, CNOT6, NPM1, SEC63, AP2S1,
QKI, PRELID2, HBG1, KHDRBS1, SUMF1, MTG2, RPL13A, MSH3, FRS2, LRIF1, RPL15, SPTA1, MSRA, EGLN1, ILF2, MBOAT2, BCAS3, WDHD1, SCN9A, TLK1, STAU2, ZNF518B, RALGAPB, DMXL1, TTI1,
RPL18, MMS22L, CNOT10, KIFC1, SUPT16H, KDM6A, ATP2B1, SRSF11, ANAPC7, UBE2H, ZFAND3, EGFL7, GINM1, BABAM2, NFIA, ACTR2, DYRK1A, DYNC2I1, DNASE1, SELENOO, PHF12, PRKCB, SNRPA1, ZRANB3, CDC14A,
SCMH1, SSR1, TEC, EIF4G3, TRIM33, KANSL1, RANGAP1, GRPEL1, SLA2, TUSC3, ATP1B3, CAPZA1, UBE2L3, BTBD9, ELAPOR2, MTDH, INVS, RAPGEF2, SORBS1, ZEB2, UGGT2, CNKSR3, CKAP2L, LIN54, PDE7A,
CDYL, MTR, RAB6A, BIRC6, FNDC3B, HIRA, WDFY3, BTG1, SEL1L3, KDM2B, LRP12, ZMIZ1, ULK4, MCM3AP, ASCC3, SYNGAP1, CEP290, AVL9, PI4KA, PTPRR, COG7, ERLIN1, ATP5MC2, DTL, ST3GAL3,
MAP2K5, DSG2, UBAP2, RBBP6, R3HDM1, CCDC18, TMEM267, BPTF, ABO, UBE2E3, COP1, PDLIM5, SPIDR, CDKAL1, CLASP2, BMPR2, P2RX1, RAD54L, ZC3H18, SLC27A2, CEP250, GOLIM4, SARS2, DDX60L, P4HA1,
ALKBH5, U2SURP, TMEM164, FAM193B, MDN1, LRP5, MIGA1, BCKDHB, DCAF7, EXOC4, DNM1, CDK19, DEK, MAP3K2, OCIAD1, HDAC2, VPS13C, SPG11, NAA40, UXT, RNF24, ANKH, PRKAR2A, PPP4C, NUP214,
NECTIN2, EPB41L2, CNTRL, E2F6, MMAB, CFLAR, FAM13A, LMBRD1, SSBP2, SLC10A7, ATP1A4, SLC38A6, CBX1, NUCKS1, CR1L, CNOT4, MINDY2, LNPK, LPIN1, ZFR, FAM133B, APOBEC3C, ZC3H7A, GABRG3, STARD4,
PFN1, NRF1, PRIM2, MON2, PLCB1, STYXL1, LTN1, SESN2, TMEM165, RSF1, CLOCK, RBBP4, ASH2L, AGO2, ATRX, FAF1, ACAP2, NUCB2, GON4L, TULP4, BTAF1, ZNF148, TAF8, TNKS

Down-regulated or lower (499):
AATF, ABCA3, ABCA7, ABCC5, ABL1, ABL2, ACACA, ACBD6, ACIN1, ACSL3, ACSL4, ACTG1, ACTR3C, ADAM9, ADSS2, AFF4, AFG1L, AGAP1, AGO3, AGPAT5, AHCYL2, AK1, AK8, AKAP11, ANAPC10,
ANKRD17, ANKRD27, AP2A1, AP3M1, APOC1, ARHGAP11B, ARID1B, ARL15, ASAP1, ASXL1, ATP11A, ATP5F1C, ATP5MF, ATP6V0A1, ATP6V0D1, ATXN2, BACH2, BAG4, BBX, BCOR, BLTP2, BMAL2, BMP2K, BNIP3L, BRAF,
BRCA1, BRCC3, BSG, BTNL9, BUB1, CA8, CALN1, CANX, CAPRIN1, CAVIN1, CBFA2T2, CCAR1, CCDC47, CCDC57, CCNI, CCT3, CD2AP, CD55, CDC42BPA, CELF1, CENPC, CENPP, CEP128, CEP170, CERT1,
CHD9, CLASP1, CLCN7, CMBL, CPEB4, CREB3L2, CRKL, CSE1L, CSPP1, CTBP2, CTCFL, CTNNB1, CUL3, CUX1, DAZAP1, DCAF6, DCHS2, DCP1A, DDB2, DDHD1, DENND4A, DENR, DGCR2, DHX30, DHX9,
DIAPH1, DIAPH3, DIDO1, DIP2B, DLGAP3, DNAJB6, DNASE2, DOCK11, DOCK2, DPEP2, DROSHA, DYNC1H1, ECPAS, EDARADD, EDEM3, EEA1, EEF2, EIF2AK1, EIF4G1, ELOF1, ELOVL5, EMC3, ENO1, EPB41, EPC2,
EPG5, ERGIC1, ERI1, ERI3, ESYT1, EYA3, EZH1, EZH2, F2RL3, FAM13B, FAM168A, FAM168B, FAM222B, FARS2, FARSA, FBXL17, FBXL2, FBXO28, FBXW2, FGF13, FKBP15, FKBP5, FLNB, FLT1, FNDC3A,
FOXJ3, FTL, FYCO1, G3BP1, GAB2, GABPB1, GALNT5, GDA, GEMIN5, GFPT1, GINS1, GMPS, GNB1, GNGT1, GOLGA2, GOLM2, GOLPH3L, GPBP1L1, GRAP2, GSPT1, HADHA, HAT1, HBG2, HDAC1, HDAC3,
HDAC7, HEATR1, HIBADH, HIP1, HNRNPC, HNRNPU, HP1BP3, HSPA5, HSPB1, IGF2BP2, IGF2BP3, IGF2R, IL27RA, INPP5B, INTS8, IPO7, JARID2, JMJD1C, KCNH5, KDM5B, KHDC4, KIF18A, KIF2A, KIF2C, KLHL22,
KLHL23, KMT2A, KMT2E, KPNA4, KRIT1, KTN1, LAMP2, LARS1, LDLR, LETMD1, LIMS1, LMLN, LMNB1, LONP1, LPCAT3, LRPPRC, LRRC61, LTAP1, LYN, LYPLA1, MACF1, MACO1, MAN1A2, MAP2K1, MAP3K20,
MAP4, MAP4K3, MAPK1, MARCHF7, MARK3, MARK4, MBD5, MCAM, MCFD2, MCPH1, MED12, MED13, MED13L, MEF2C, MFSD11, MIA3, MIB1, MIER1, MINDY3, MLLT6, MSI2, MSN, MTFR1, MUSK, MYB,
MYL6, MYO18A, N4BP2L2, NAA25, NADK, NBEAL1, NCOA2, NCOR1, NDC1, NDE1, NDUFV1, NF2, NFE2L1, NFE2L2, NGLY1, NIPBL, NLK, NLN, NMU, NOL4L, NR3C1, NR6A1, NRDC, NSD1, NT5DC1,
NUMB, NUP155, NUP160, NUSAP1, OTUD7B, P4HB, PARK7, PCSK7, PDIA5, PDIA6, PDSS1, PDXDC1, PDZD8, PHACTR4, PHTF1, PICALM, PIK3C3, PIK3CA, PIP4K2A, PIP5K1A, PLCD1, PLEKHA5, PLIN3, POT1, POTEF,
PPIP5K2, PPM1G, PPM1H, PPP1R12A, PPP1R9B, PPP2R3C, PPP6R2, PPP6R3, PRAME, PRDX1, PRKCI, PRKCSH, PRKDC, PRPF40A, PRR14L, PSEN1, PSMD14, PTBP2, PTGES3, PTK2, PTP4A2, PTPN7, QRICH1, RAB10, RAB3GAP1,
RAB3GAP2, RAB40C, RAB7A, RAB9A, RABEPK, RAD18, RANBP10, RAP1B, RAPGEF1, RASA2, RBM26, RBM33, RBM5, RC3H1, REPS1, RHBDD2, RHOT1, RNASE3, RNF149, RNF38, RORA, RPL10A, RPL19, RPL27A, RPL29,
RPL30, RPL34, RPL35A, RPL36, RPL7L1, RPLP0, RPLP1, RPRD1B, RPS15, RPS18, RPS19, RPS20, RPS5, RPTOR, RRAS2, RSRC1, RTF1, SBF2, SBNO1, SCAF11, SCAF8, SCARB1, SDHB, SEC61A1, SEMA3A,
SENP6, SEPTIN9, SERINC3, SF3B3, SFTPA2, SH3GL3, SIK3, SINHCAF, SLAIN2, SLC16A1, SLC19A1, SLC25A21, SLC25A25, SLC25A42, SLC27A5, SLC31A1, SLC35F2, SLC43A3, SLC4A2, SLC6A6, SMARCC1, SMC4, SMC5, SMCHD1, SMIM8,
SMURF1, SND1, SNRPD2, SNX25, SNX9, SOS1, SPIRE1, SRPK1, SRRM1, SRRM2, SRSF4, SSB, ST3GAL2, STAG2, STAT3, STRBP, STRN3, STT3A, SUGP2, SUMF2, SUPT3H, SUZ12, SYAP1, TAF1, TAF1D,
TAOK3, TAX1BP1, TBC1D22B, TBC1D4, TBL1XR1, TENT4B, TET1, TET3, TFR2, TFRC, TGOLN2, TIMM17A, TIMP1, TJP1, TK1, TLN1, TMEM135, TMEM181, TMEM184B, TMEM245, TMEM59, TMEM63B, TMOD3, TNPO2, TOX4,
TPI1, TRA2A, TRAPPC8, TRAPPC9, TRIM25, TRIM27, TRPC4AP, TSEN2, TTC3, TUBA1B, TUBA1C, TUBB, TULP3, UBAC1, UBC, UBE2D2, UBE2G2, UBE2K, UBE2Q2, UBE3D, UBL4A, UBR1, UPF3B, USP20, USP32,
USP33, USP37, USP45, VCL, VIM, VPS13A, VPS13D, VRK1, WDFY2, WDR12, WDR59, WWOX, XRCC5, YAF2, YES1, ZDHHC20, ZEB1, ZFC3H1, ZFPM2, ZKSCAN1, ZNF121, ZNF431, ZNF609, ZNRF3

Gene set: K562 REGORAFENIB 100NM 24H
